Gene set: LJP006 HEPG2 24H-mitoxantrone-0.37
Species: Homo sapiens
Database: Enrichr library LINCS L1000 Chem Pert
Set type: genes differentially expressed after treatment with a drug or compound
Resource: https://clue.io/

Up-regulated or higher (94):
- ABCA1 (ATP binding cassette subfamily A member 1)
- ABCG1 (ATP binding cassette subfamily G member 1)
- ACP5 (acid phosphatase 5, tartrate resistant)
- AQP3 (aquaporin 3 (Gill blood group))
- ARL6IP5 (ARF like GTPase 6 interacting protein 5)
- ATP1B1 (ATPase Na+/K+ transporting subunit beta 1)
- BASP1 (brain abundant membrane attached signal protein 1)
- BHLHE41 (basic helix-loop-helix family member e41)
- BTG1 (BTG anti-proliferation factor 1)
- BTG2 (BTG anti-proliferation factor 2)
- CCP110 (centriolar coiled-coil protein 110)
- CD9 (CD9 molecule)
- CDKN1A (cyclin dependent kinase inhibitor 1A)
- CERS6 (ceramide synthase 6)
- CTSB (cathepsin B)
- CTSS (cathepsin S)
- DDB2 (damage specific DNA binding protein 2)
- DSP (desmoplakin)
- DST (dystonin)
- DUSP1 (dual specificity phosphatase 1)
- EEF1A2 (eukaryotic translation elongation factor 1 alpha 2)
- EGFR (epidermal growth factor receptor)
- ENO2 (enolase 2)
- FBP1 (fructose-bisphosphatase 1)
- FDXR (ferredoxin reductase)
- FOLR1 (folate receptor alpha)
- FOSL2 (FOS like 2, AP-1 transcription factor subunit)
- GABARAPL1 (GABA type A receptor associated protein like 1)
- GBP1 (guanylate binding protein 1)
- GPC1 (glypican 1)
- GRIA2 (glutamate ionotropic receptor AMPA type subunit 2)
- GRN (granulin precursor)
- GSDME (gasdermin E)
- H2AC6 (H2A clustered histone 6)
- H2BC12 (H2B clustered histone 12)
- IER3 (immediate early response 3)
- IGFBP3 (insulin like growth factor binding protein 3)
- INPP1 (inositol polyphosphate-1-phosphatase)
- ITGAM (integrin subunit alpha M)
- ITGAV (integrin subunit alpha V)
- KLF4 (KLF transcription factor 4)
- KRT17 (keratin 17)
- LAMC2 (laminin subunit gamma 2)
- LRP10 (LDL receptor related protein 10)
- LRP4 (LDL receptor related protein 4)
- LRRN3 (leucine rich repeat neuronal 3)
- LTBP3 (latent transforming growth factor beta binding protein 3)
- MAF (MAF bZIP transcription factor)
- MAN2B1 (mannosidase alpha class 2B member 1)
- MARCKS (myristoylated alanine rich protein kinase C substrate)
- MECOM (MDS1 and EVI1 complex locus)
- MICALL1 (MICAL like 1)
- MIR22HG (MIR22 host gene)
- MMP12 (matrix metallopeptidase 12)
- MYO6 (myosin VI)
- NBR1 (NBR1 autophagy cargo receptor)
- NCF2 (neutrophil cytosolic factor 2)
- NDRG1 (N-myc downstream regulated 1)
- P4HA2 (prolyl 4-hydroxylase subunit alpha 2)
- PHLDA2 (pleckstrin homology like domain family A member 2)
- PLBD1 (phospholipase B domain containing 1)
- POLD4 (DNA polymerase delta 4, accessory subunit)
- PSAP (prosaposin)
- PTN (pleiotrophin)
- QPCT (glutaminyl-peptide cyclotransferase)
- RETREG1 (reticulophagy regulator 1)
- RHOF (ras homolog family member F, filopodia associated)
- RIN2 (Ras and Rab interactor 2)
- RPS27L (ribosomal protein S27 like)
- S100A2 (S100 calcium binding protein A2)
- SDC4 (syndecan 4)
- SERPINB5 (serpin family B member 5)
- SERPINE1 (serpin family E member 1)
- SFN (stratifin)
- SLC39A6 (solute carrier family 39 member 6)
- SLC67A1 (solute carrier family 67 member 1)
- SMAD3 (SMAD family member 3)
- SOX9 (SRY-box transcription factor 9)
- SPATA20 (spermatogenesis associated 20)
- SPINT2 (serine peptidase inhibitor, Kunitz type 2)
- SQSTM1 (sequestosome 1)
- TBX3 (T-box transcription factor 3)
- TFF1 (trefoil factor 1)
- TIGAR (TP53 induced glycolysis regulatory phosphatase)
- TLR4 (toll like receptor 4)
- TMC5 (transmembrane channel like 5)
- TMPRSS2 (transmembrane serine protease 2)
- TNFRSF10B (TNF receptor superfamily member 10b)
- TNFSF13 (TNF superfamily member 13)
- TRIM8 (tripartite motif containing 8)
- TWF2 (twinfilin actin binding protein 2)
- TXNIP (thioredoxin interacting protein)
- WSB2 (WD repeat and SOCS box containing 2)
- ZMAT3 (zinc finger matrin-type 3)

Down-regulated or lower (125):
- ACD (ACD shelterin complex subunit and telomerase recruitment factor)
- ADD3 (adducin 3)
- AKR1C1 (aldo-keto reductase family 1 member C1)
- AKR1C2 (aldo-keto reductase family 1 member C2)
- ANP32E (acidic nuclear phosphoprotein 32 family member E)
- ANXA1 (annexin A1)
- ASNS (asparagine synthetase (glutamine-hydrolyzing))
- ASPM (assembly factor for spindle microtubules)
- ASS1 (argininosuccinate synthase 1)
- ATAD2 (ATPase family AAA domain containing 2)
- AURKA (aurora kinase A)
- BCL11A (BCL11 transcription factor A)
- BIRC5 (baculoviral IAP repeat containing 5)
- BRCA1 (BRCA1 DNA repair associated)
- BUB1 (BUB1 mitotic checkpoint serine/threonine kinase)
- CCNA2 (cyclin A2)
- CCNB2 (cyclin B2)
- CDC20 (cell division cycle 20)
- CDC25A (cell division cycle 25A)
- CDC25B (cell division cycle 25B)
- CDC6 (cell division cycle 6)
- CDCA3 (cell division cycle associated 3)
- CDK1 (cyclin dependent kinase 1)
- CDKN3 (cyclin dependent kinase inhibitor 3)
- CENPA (centromere protein A)
- CENPF (centromere protein F)
- CENPN (centromere protein N)
- CENPU (centromere protein U)
- CHEK2 (checkpoint kinase 2)
- CKS2 (CDC28 protein kinase regulatory subunit 2)
- CSRP2 (cysteine and glycine rich protein 2)
- CXCL12 (C-X-C motif chemokine ligand 12)
- DBF4 (DBF4-CDC7 kinase regulatory subunit)
- DCK (deoxycytidine kinase)
- DLGAP5 (DLG associated protein 5)
- DPYSL2 (dihydropyrimidinase like 2)
- DSCC1 (DNA replication and sister chromatid cohesion 1)
- EIF4EBP1 (eukaryotic translation initiation factor 4E binding protein 1)
- ESPL1 (extra spindle pole bodies like 1, separase)
- EZH2 (enhancer of zeste 2 polycomb repressive complex 2 subunit)
- FBXO5 (F-box protein 5)
- FDFT1 (farnesyl-diphosphate farnesyltransferase 1)
- FOXM1 (forkhead box M1)
- GAL (galanin and GMAP prepropeptide)
- GGCT (gamma-glutamylcyclotransferase)
- GINS1 (GINS complex subunit 1)
- GINS2 (GINS complex subunit 2)
- GTSE1 (G2 and S-phase expressed 1)
- H2AX (H2A.X variant histone)
- HADH (hydroxyacyl-CoA dehydrogenase)
- HMGB1 (high mobility group box 1)
- HMGB2 (high mobility group box 2)
- HMGCS1 (3-hydroxy-3-methylglutaryl-CoA synthase 1)
- HMMR (hyaluronan mediated motility receptor)
- IDH2 (isocitrate dehydrogenase (NADP(+)) 2)
- IDI1 (isopentenyl-diphosphate delta isomerase 1)
- IGFBP5 (insulin like growth factor binding protein 5)
- IGHD (immunoglobulin heavy constant delta)
- IGHM (immunoglobulin heavy constant mu)
- IGL (immunoglobulin lambda locus)
- IMPA2 (inositol monophosphatase 2)
- KIF11 (kinesin family member 11)
- KIF20A (kinesin family member 20A)
- KIF4A (kinesin family member 4A)
- KPNA2 (karyopherin subunit alpha 2)
- LBR (lamin B receptor)
- LMNB1 (lamin B1)
- LTF (lactotransferrin)
- MAD2L1 (mitotic arrest deficient 2 like 1)
- MAN1A1 (mannosidase alpha class 1A member 1)
- MCAM (melanoma cell adhesion molecule)
- MCM3 (minichromosome maintenance complex component 3)
- MCM4 (minichromosome maintenance complex component 4)
- MCM5 (minichromosome maintenance complex component 5)
- MCM6 (minichromosome maintenance complex component 6)
- MGP (matrix Gla protein)
- MKI67 (marker of proliferation Ki-67)
- MUC5B (mucin 5B, oligomeric mucus/gel-forming)
- MYBL2 (MYB proto-oncogene like 2)
- NCAPG (non-SMC condensin I complex subunit G)
- NCAPH (non-SMC condensin I complex subunit H)
- NEK2 (NIMA related kinase 2)
- NHERF1 (NHERF family PDZ scaffold protein 1)
- NME4 (NME/NM23 nucleoside diphosphate kinase 4)
- NUSAP1 (nucleolar and spindle associated protein 1)
- PBK (PDZ binding kinase)
- PCLAF (PCNA clamp associated factor)
- PHGDH (phosphoglycerate dehydrogenase)
- PLK1 (polo like kinase 1)
- PRC1 (protein regulator of cytokinesis 1)
- PRG2 (proteoglycan 2, pro eosinophil major basic protein)
- PSMG1 (proteasome assembly chaperone 1)
- PTTG1 (PTTG1 regulator of sister chromatid separation, securin)
- RBPMS (RNA binding protein, mRNA processing factor)
- RFC3 (replication factor C subunit 3)
- RIDA (reactive intermediate imine deaminase A)
- RRM2 (ribonucleotide reductase regulatory subunit M2)
- S100A8 (S100 calcium binding protein A8)
- SERPINA3 (serpin family A member 3)
- SERPINF1 (serpin family F member 1)
- SFRP1 (secreted frizzled related protein 1)
- SHMT2 (serine hydroxymethyltransferase 2)
- SKP2 (S-phase kinase associated protein 2)
- SLC5A6 (solute carrier family 5 member 6)
- SMC4 (structural maintenance of chromosomes 4)
- SOX11 (SRY-box transcription factor 11)
- SPAG5 (sperm associated antigen 5)
- SPC25 (SPC25 component of NDC80 kinetochore complex)
- SPP1 (secreted phosphoprotein 1)
- SQLE (squalene epoxidase)
- STMN1 (stathmin 1)
- SUV39H1 (SUV39H1 histone lysine methyltransferase)
- TACC3 (transforming acidic coiled-coil containing protein 3)
- TMEM97 (transmembrane protein 97)
- TOP2A (DNA topoisomerase II alpha)
- TPX2 (TPX2 microtubule nucleation factor)
- UBE2C (ubiquitin conjugating enzyme E2 C)
- UBE2S (ubiquitin conjugating enzyme E2 S)
- USP1 (ubiquitin specific peptidase 1)
- VCAM1 (vascular cell adhesion molecule 1)
- VRK1 (VRK serine/threonine kinase 1)
- XIST (X inactive specific transcript)
- YKT6 (YKT6 vesicular SNARE protein)
- ZHX2 (zinc fingers and homeoboxes 2)
- ZWINT (ZW10 interacting kinetochore protein)
